Gene list: AZD2858_NCI-H23
Species: Homo sapiens
Database: Harmonizome dataset Tahoe Therapeutics Tahoe 100M Perturbation Atlas
Description: AZD2858 perturbation in NCI-H23 cell line (Tahoe Therapeutics)
Set type: drug perturbation
Association: gene-drug perturbation associations by differential expression of gene following drug perturbation
Measurement: gene expression by RNA-seq

Increased expression (100):
- AKAP12 (A-kinase anchoring protein 12)
- HSP90AB1 (heat shock protein 90 alpha family class B member 1)
- MCL1 (MCL1 apoptosis regulator, BCL2 family member)
- ERRFI1 (ERBB receptor feedback inhibitor 1)
- GAPDH (glyceraldehyde-3-phosphate dehydrogenase)
- GRAMD1B (GRAM domain containing 1B)
- HSP90AA1 (heat shock protein 90 alpha family class A member 1)
- CCDC200 (coiled-coil domain containing 200)
- EEF2 (eukaryotic translation elongation factor 2)
- TPI1 (triosephosphate isomerase 1)
- PITPNC1 (phosphatidylinositol transfer protein cytoplasmic 1)
- ITPR2 (inositol 1,4,5-trisphosphate receptor type 2)
- RPS4X (ribosomal protein S4 X-linked)
- HIVEP2 (HIVEP zinc finger 2)
- ELL2 (elongation factor for RNA polymerase II 2)
- DNAJA1 (DnaJ heat shock protein family (Hsp40) member A1)
- OSMR (oncostatin M receptor)
- WWOX (WW domain containing oxidoreductase)
- VCL (vinculin)
- TPM3 (tropomyosin 3)
- LDHA (lactate dehydrogenase A)
- HNRNPA2B1 (heterogeneous nuclear ribonucleoprotein A2/B1)
- THSD4 (thrombospondin type 1 domain containing 4)
- YBX3 (Y-box binding protein 3)
- RPL23 (ribosomal protein L23)
- MYH9 (myosin heavy chain 9)
- EXT1 (exostosin glycosyltransferase 1)
- PDE10A (phosphodiesterase 10A)
- HERC4 (HECT and RLD domain containing E3 ubiquitin protein ligase 4)
- ZSWIM6 (zinc finger SWIM-type containing 6)
- ERO1A (endoplasmic reticulum oxidoreductase 1 alpha)
- IFI6 (interferon alpha inducible protein 6)
- PLEC (plectin)
- AHNAK (AHNAK nucleoprotein)
- ACTG1 (actin gamma 1)
- TPM4 (tropomyosin 4)
- FMNL2 (formin like 2)
- DOCK5 (dedicator of cytokinesis 5)
- HMGA2 (high mobility group AT-hook 2)
- RPL3 (ribosomal protein L3)
- PDE4D (phosphodiesterase 4D)
- UBC (ubiquitin C)
- INTS6 (integrator complex subunit 6)
- SCD (stearoyl-CoA desaturase)
- EIF4G3 (eukaryotic translation initiation factor 4 gamma 3)
- SEMA3C (semaphorin 3C)
- HNRNPA1 (heterogeneous nuclear ribonucleoprotein A1)
- CHD4 (chromodomain helicase DNA binding protein 4)
- PDLIM5 (PDZ and LIM domain 5)
- ITGB1 (integrin subunit beta 1)
- VCP (valosin containing protein)
- HOMER1 (homer scaffold protein 1)
- MDGA2 (MAM domain containing glycosylphosphatidylinositol anchor 2)
- ATXN1 (ataxin 1)
- DSPP (dentin sialophosphoprotein)
- PARP14 (poly(ADP-ribose) polymerase family member 14)
- HSPD1 (heat shock protein family D (Hsp60) member 1)
- STAT3 (signal transducer and activator of transcription 3)
- AGAP1 (ArfGAP with GTPase domain, ankyrin repeat and PH domain 1)
- PMEPA1 (prostate transmembrane protein, androgen induced 1)
- RAB7A (RAB7A, member RAS oncogene family)
- DNAJC5 (DnaJ heat shock protein family (Hsp40) member C5)
- FNDC3B (fibronectin type III domain containing 3B)
- KRT18 (keratin 18)
- KCNMA1 (potassium calcium-activated channel subfamily M alpha 1)
- AFF3 (ALF transcription elongation factor 3)
- ENO1 (enolase 1)
- LPP (LIM domain containing preferred translocation partner in lipoma)
- VMP1 (vacuole membrane protein 1)
- SMAD3 (SMAD family member 3)
- PYGL (glycogen phosphorylase L)
- YWHAE (tyrosine 3-monooxygenase/tryptophan 5-monooxygenase activation protein epsilon)
- LOXL2 (lysyl oxidase like 2)
- HSPA1A (heat shock protein family A (Hsp70) member 1A)
- LOC112694756 (uncharaterized LOC112694756)
- CSDE1 (cold shock domain containing E1)
- FOS (Fos proto-oncogene, AP-1 transcription factor subunit)
- SVIL (supervillin)
- ITGA2 (integrin subunit alpha 2)
- PRKCE (protein kinase C epsilon)
- LRPPRC (leucine rich pentatricopeptide repeat containing)
- YAP1 (Yes1 associated transcriptional regulator)
- ACTN1 (actinin alpha 1)
- IMMP2L (inner mitochondrial membrane peptidase subunit 2)
- RRM2 (ribonucleotide reductase regulatory subunit M2)
- HSPA8 (heat shock protein family A (Hsp70) member 8)
- GNB1 (G protein subunit beta 1)
- NR4A3 (nuclear receptor subfamily 4 group A member 3)
- TLN1 (talin 1)
- CCT7 (chaperonin containing TCP1 subunit 7)
- WWTR1 (WW domain containing transcription regulator 1)
- EIF2AK2 (eukaryotic translation initiation factor 2 alpha kinase 2)
- MTHFD1L (methylenetetrahydrofolate dehydrogenase (NADP+ dependent) 1 like)
- EEF1G (eukaryotic translation elongation factor 1 gamma)
- S100A10 (S100 calcium binding protein A10)
- SETX (senataxin)
- JUN (Jun proto-oncogene, AP-1 transcription factor subunit)
- ASAP1 (ArfGAP with SH3 domain, ankyrin repeat and PH domain 1)
- DDIT3 (DNA damage inducible transcript 3)
- BIRC3 (baculoviral IAP repeat containing 3)

Decreased expression (100):
- TFPI2 (tissue factor pathway inhibitor 2)
- PHIP (PHIP subunit of CUL4-Ring ligase complex)
- RTN4 (reticulon 4)
- WSB1 (WD repeat and SOCS box containing 1)
- RPS3 (ribosomal protein S3)
- PABPC1 (poly(A) binding protein cytoplasmic 1)
- RPL37A (ribosomal protein L37a)
- PTMA (prothymosin alpha)
- TOP2A (DNA topoisomerase II alpha)
- KDM3A (lysine demethylase 3A)
- BBX (BBX high mobility group box domain containing)
- ARID2 (AT-rich interaction domain 2)
- ANKRD12 (ankyrin repeat domain 12)
- NIPBL (NIPBL cohesin loading factor)
- TXNRD1 (thioredoxin reductase 1)
- CALM2 (calmodulin 2)
- MYL12B (myosin light chain 12B)
- OGA (O-GlcNAcase)
- MKI67 (marker of proliferation Ki-67)
- PCNX1 (pecanex 1)
- ZNF292 (zinc finger protein 292)
- MIS18BP1 (MIS18 binding protein 1)
- SMC4 (structural maintenance of chromosomes 4)
- BRWD3 (bromodomain and WD repeat domain containing 3)
- PRKRIP1 (PRKR interacting protein 1)
- WDPCP (WD repeat containing planar cell polarity effector)
- PFN1 (profilin 1)
- KDM2A (lysine demethylase 2A)
- RBM25 (RNA binding motif protein 25)
- GPHN (gephyrin)
- CAPZA1 (capping actin protein of muscle Z-line subunit alpha 1)
- RPL19 (ribosomal protein L19)
- SEPTIN7 (septin 7)
- XPO1 (exportin 1)
- RBM39 (RNA binding motif protein 39)
- POLR2A (RNA polymerase II subunit A)
- TPT1 (tumor protein, translationally-controlled 1)
- GOLGA4 (golgin A4)
- MAP3K2 (mitogen-activated protein kinase kinase kinase 2)
- NCOR1 (nuclear receptor corepressor 1)
- TMSB10 (thymosin beta 10)
- SBF2 (SET binding factor 2)
- IGF2 (insulin like growth factor 2)
- RB1CC1 (RB1 inducible coiled-coil 1)
- RUSC2 (RUN and SH3 domain containing 2)
- RAB6A (RAB6A, member RAS oncogene family)
- NACA (nascent polypeptide associated complex subunit alpha)
- ARL6IP1 (ARL6 interacting reticulophagy regulator 1)
- SRSF11 (serine and arginine rich splicing factor 11)
- LUC7L3 (LUC7 like 3 pre-mRNA splicing factor)
- RNF38 (ring finger protein 38)
- MON2 (MON2 regulator of endosome-to-Golgi trafficking)
- RPL9 (ribosomal protein L9)
- TMEM165 (transmembrane protein 165)
- PPFIA1 (PPFI scaffold protein A1)
- EGR1 (early growth response 1)
- CEP95 (centrosomal protein 95)
- RPS2 (ribosomal protein S2)
- PPP2R5E (protein phosphatase 2 regulatory subunit B'epsilon)
- KMT2C (lysine methyltransferase 2C)
- DLGAP5 (DLG associated protein 5)
- PNISR (PNN interacting serine and arginine rich protein)
- CAMKMT (calmodulin-lysine N-methyltransferase)
- SRPK1 (SRSF protein kinase 1)
- ATP5F1B (ATP synthase F1 subunit beta)
- SINHCAF (SIN3-HDAC complex associated factor)
- ADAM9 (ADAM metallopeptidase domain 9)
- FBXO34 (F-box protein 34)
- TRPC4AP (transient receptor potential cation channel subfamily C member 4 associated protein)
- RASA2 (RAS p21 protein activator 2)
- RNF145 (ring finger protein 145)
- ZMYND8 (zinc finger MYND-type containing 8)
- TLK1 (tousled like kinase 1)
- RPL7A (ribosomal protein L7a)
- H1-0 (H1.0 linker histone)
- SRPK2 (SRSF protein kinase 2)
- FUT8 (fucosyltransferase 8)
- GATAD2B (GATA zinc finger domain containing 2B)
- RSF1 (remodeling and spacing factor 1)
- PPP2R2A (protein phosphatase 2 regulatory subunit Balpha)
- CCNL1 (cyclin L1)
- AP3B1 (adaptor related protein complex 3 subunit beta 1)
- AKAP9 (A-kinase anchoring protein 9)
- ANKRD36 (ankyrin repeat domain 36)
- MNAT1 (MNAT1 component of CDK activating kinase)
- TNPO3 (transportin 3)
- PPIG (peptidylprolyl isomerase G)
- EMSY (EMSY transcriptional repressor, BRCA2 interacting)
- KHDRBS1 (KH RNA binding domain containing, signal transduction associated 1)
- RPL38 (ribosomal protein L38)
- EPN2 (epsin 2)
- ZFR (zinc finger RNA binding protein)
- WASF2 (WASP family member 2)
- RPS10 (ribosomal protein S10)
- BCAS3 (BCAS3 microtubule associated cell migration factor)
- COG5 (component of oligomeric golgi complex 5)
- PPP3R1 (protein phosphatase 3 regulatory subunit B, alpha)
- TAX1BP1 (Tax1 binding protein 1)
- SCAF11 (SR-related CTD associated factor 11)
- SLC25A36 (solute carrier family 25 member 36)
